Organism: Homo sapiens
Source: Enrichr library LINCS L1000 Chem Pert
Set type: genes differentially expressed after treatment with a drug or compound
Resource: https://clue.io/

Up-regulated or higher (11):
- PTPN21 (protein tyrosine phosphatase non-receptor type 21)
- H2BC8 (H2B clustered histone 8)
- MLEC (malectin)
- INPP5B (inositol polyphosphate-5-phosphatase B)
- IL16 (interleukin 16)
- ANKRD12 (ankyrin repeat domain 12)
- PTPRC (protein tyrosine phosphatase receptor type C)
- HUNK (hormonally up-regulated Neu-associated kinase)
- HUS1 (HUS1 checkpoint clamp component)
- ARID4B (AT-rich interaction domain 4B)
- MARS1 (methionyl-tRNA synthetase 1)

Down-regulated or lower (5):
- GAPDH (glyceraldehyde-3-phosphate dehydrogenase)
- CAPN6 (calpain 6)
- GATA3 (GATA binding protein 3)
- APEH (acylaminoacyl-peptide hydrolase)
- APOC4 (apolipoprotein C4)

Gene list: CPC015 MCF7 6H-pizotyline malate-10.0
